Gene set: Trifluridine_SW 1271
Species: Homo sapiens
Database: Harmonizome dataset Tahoe Therapeutics Tahoe 100M Perturbation Atlas
Description: Trifluridine perturbation in SW 1271 cell line (Tahoe Therapeutics)
Set type: drug perturbation
Association: gene-drug perturbation associations by differential expression of gene following drug perturbation
Measurement: gene expression by RNA-seq

Increased expression (100):
VIM, CD44, BIRC3, ITGA2, SMAD3, CALM1, TXNRD1, ERC2, ZC3HAV1, YBX3, RTN4, FTH1, ITGB1, ITSN2, CSNK1A1, HSP90AA1, SQSTM1, ANKRD28, HSP90AB1, BAZ2B, MAP4K4, RIGI, PKM, ANGPTL4, UACA,
DGKD, YAP1, MT2A, ASAP1, NFAT5, VMP1, BDP1, VEZT, SVIL, EIF2S2, WSB1, RNASEH2A, FMNL2, MATR3, RPS12, SEPTIN7, PTPN12, HILPDA, ANO6, CWF19L2, NAV3, DIAPH1, CHD1, JMJD1C, ASXL1,
IRAK2, FNDC3B, NSD1, PPIG, HDAC9, FOSL1, SLCO4A1, PITPNC1, MSN, YWHAZ, TAF15, H3-3B, HDAC8, SLMAP, ANXA2, KTN1, UGCG, PLAUR, HSPD1, DGKH, NFKBIA, SCAPER, AKAP12, EIF4G2, PAN3,
EFNA5, PLCB4, CENPE, BCLAF1, FAM3C, DENND4A, SET, NAV2, PRSS23, TMEM87A, SRSF11, PPFIBP1, MAP3K5, STK24, ZNF292, MRE11, NR3C1, PNISR, STK38L, WDPCP, ABCF1, CXCL8, MIB1, ASAP2, MSH3

Decreased expression (100):
- GAPDH (glyceraldehyde-3-phosphate dehydrogenase)
- HSPA5 (heat shock protein family A (Hsp70) member 5)
- HSP90B1 (heat shock protein 90 beta family member 1)
- AHNAK (AHNAK nucleoprotein)
- IGFBP3 (insulin like growth factor binding protein 3)
- TPT1 (tumor protein, translationally-controlled 1)
- PTMA (prothymosin alpha)
- INTS6 (integrator complex subunit 6)
- HMGA2 (high mobility group AT-hook 2)
- IARS1 (isoleucyl-tRNA synthetase 1)
- ATM (ATM serine/threonine kinase)
- CANX (calnexin)
- RALY (RALY heterogeneous nuclear ribonucleoprotein)
- PRELID2 (PRELI domain containing 2)
- LOC112694756 (uncharaterized LOC112694756)
- DENND1A (DENN domain containing 1A)
- N4BP2L2 (NEDD4 binding protein 2 like 2)
- NEDD4L (NEDD4 like E3 ubiquitin protein ligase)
- GBE1 (1,4-alpha-glucan branching enzyme 1)
- ERRFI1 (ERBB receptor feedback inhibitor 1)
- PLOD2 (procollagen-lysine,2-oxoglutarate 5-dioxygenase 2)
- CALU (calumenin)
- RNF213 (ring finger protein 213)
- RPL35A (ribosomal protein L35a)
- ASPH (aspartate beta-hydroxylase)
- HNRNPH1 (heterogeneous nuclear ribonucleoprotein H1)
- BRIP1 (BRCA1 interacting DNA helicase 1)
- AP3B1 (adaptor related protein complex 3 subunit beta 1)
- GOLGA3 (golgin A3)
- SPDYA (speedy/RINGO cell cycle regulator family member A)
- PCNX4 (pecanex 4)
- HOOK2 (hook microtubule tethering protein 2)
- TANC2 (tetratricopeptide repeat, ankyrin repeat and coiled-coil containing 2)
- NUP98 (nucleoporin 98 and 96 precursor)
- CDH4 (cadherin 4)
- MTHFD1L (methylenetetrahydrofolate dehydrogenase (NADP+ dependent) 1 like)
- TM4SF1 (transmembrane 4 L six family member 1)
- LCORL (ligand dependent nuclear receptor corepressor like)
- ERCC6L2 (ERCC excision repair 6 like 2)
- ZBTB20 (zinc finger and BTB domain containing 20)
- SNX14 (sorting nexin 14)
- PRR16 (proline rich 16)
- GNAS (GNAS complex locus)
- GFPT1 (glutamine--fructose-6-phosphate transaminase 1)
- FLNB (filamin B)
- FAM114A1 (family with sequence similarity 114 member A1)
- KCNMA1 (potassium calcium-activated channel subfamily M alpha 1)
- SERPINE2 (serpin family E member 2)
- AEBP2 (AE binding protein 2)
- APOLD1 (apolipoprotein L domain containing 1)
- FMN1 (formin 1)
- RAB1A (RAB1A, member RAS oncogene family)
- OSMR (oncostatin M receptor)
- EIF1 (eukaryotic translation initiation factor 1)
- JAZF1 (JAZF zinc finger 1)
- IER3 (immediate early response 3)
- DEK (DEK proto-oncogene)
- SENP5 (SUMO specific peptidase 5)
- RPL32 (ribosomal protein L32)
- EEF2 (eukaryotic translation elongation factor 2)
- ARF1 (ARF GTPase 1)
- GOLGB1 (golgin B1)
- P4HB (prolyl 4-hydroxylase subunit beta)
- UBC (ubiquitin C)
- ACTG1 (actin gamma 1)
- RPS15 (ribosomal protein S15)
- CLIP1 (CAP-Gly domain containing linker protein 1)
- TAOK1 (TAO kinase 1)
- MGAT5 (alpha-1,6-mannosylglycoprotein 6-beta-N-acetylglucosaminyltransferase)
- PRKCA (protein kinase C alpha)
- LPP (LIM domain containing preferred translocation partner in lipoma)
- DOCK3 (dedicator of cytokinesis 3)
- ATG7 (autophagy related 7)
- CTTN (cortactin)
- DNAH14 (dynein axonemal heavy chain 14)
- CCDC138 (coiled-coil domain containing 138)
- RIN2 (Ras and Rab interactor 2)
- CLINT1 (clathrin interactor 1)
- GLRX (glutaredoxin)
- DDX5 (DEAD-box helicase 5)
- SCFD1 (sec1 family domain containing 1)
- RPS21 (ribosomal protein S21)
- ARPC2 (actin related protein 2/3 complex subunit 2)
- SRGAP1 (SLIT-ROBO Rho GTPase activating protein 1)
- NDRG1 (N-myc downstream regulated 1)
- SUPT3H (SPT3 homolog, SAGA and STAGA complex component)
- APBB2 (amyloid beta precursor protein binding family B member 2)
- CCNH (cyclin H)
- PYGL (glycogen phosphorylase L)
- TAS2R14 (taste 2 receptor member 14)
- NCOR1 (nuclear receptor corepressor 1)
- ZFYVE28 (zinc finger FYVE-type containing 28)
- PJA2 (praja ring finger ubiquitin ligase 2)
- DDX17 (DEAD-box helicase 17)
- ANKMY1 (ankyrin repeat and MYND domain containing 1)
- SLC6A6 (solute carrier family 6 member 6)
- AP2B1 (adaptor related protein complex 2 subunit beta 1)
- USP53 (ubiquitin specific peptidase 53)
- RPS6KA2 (ribosomal protein S6 kinase A2)
- ATXN1 (ataxin 1)
